# CPC019 HEPG2 6H-BRD-K98824517-10.0

Organism: Homo sapiens
Source: Enrichr library LINCS L1000 Chem Pert
Set type: genes differentially expressed after treatment with a drug or compound
Resource: https://clue.io/

Up-regulated or higher (86):
BBX, FBXO24, GABRB3, PRCP, ZWILCH, IL16, ITGB3, PMP22, CCDC59, DDX31, PMPCA, ARHGAP19, PRL, MVB12B, UBQLN2, KIF18B, RARB, CAD, TM4SF1, IGHM, PRPF18, ZNHIT6, FHL1, ALDOB, NAP1L1,
ARID4B, TAX1BP1, TAPBPL, IGF1R, LGR4, ANXA2P1, EPS8, ASPN, UTP14A, FAM234B, KLHL26, TFCP2, CD44, NR2F6, YME1L1, ZNHIT2, PTMA, MTCL1, COCH, CLN5, KIRREL1, ACAA2, C11orf71, NPEPL1, ZNF79,
KCNK15, MCTP1, SOX11, DLEC1, PPP1R14B, REEP4, ARHGAP28, KNL1, JPT2, LAP3, DCAF11, ZNF783, RPA1, GPAA1, COPZ1, SERPINB13, ULBP1, AKAP13, ADRA1A, RREB1, ST3GAL6, PKLR, DYNC1LI2, CA4, CD40,
ZNF132, ADGRG1, HOMER2, PTPRF, PIP4K2A, PNLIPRP2, ADAMTS7, ZNHIT3, SNHG20, BICD2, NPBWR2

Down-regulated or lower (34):
AAK1, ATF4, BAHD1, BHMT2, CES2, CIB2, COIL, DAP, DNAJC12, DNTTIP2, DOCK6, DPM3, EBP, EDAR, EIF4B, GNG11, GTPBP1, H2BC21, HADH, HCG4, HDLBP, HHLA1, HSD17B12, ICAM1, IPO13,
ITGB2, NOP14-AS1, NPAS2, PPIB, PPP1R15A, RNF24, SGCB, TRMT5, WDR26
